Organism: Homo sapiens
Source: Enrichr library LINCS L1000 Chem Pert Consensus Sigs
Set type: genes differentially expressed after treatment with a drug or compound
Resource: https://maayanlab.cloud/sigcom-lincs/#/Download

Up-regulated or higher (246):
A2M, ADO, AGT, AHNAK2, AKR1B10, ANOS1, AOPEP, APBB2, APOC1, APOC2, APOLD1, AQP4, ARL4A, ATF3, ATP1A1, BAALC, BAMBI, BHLHE41, BTBD3, C1S, CA2, CADM1, CALML5, CAMK2N1, CCDC88A,
CCL2, CCL4, CCL5, CCL8, CCN1, CCNL1, CD34, CD38, CD69, CDC20, CDC25B, CFH, CH25H, CHI3L1, CHODL, CLEC2B, CLU, COPS5, COPS7A, CP, CPB1, CRISP3, CSRP2, CTSA, CXCL10,
CXCL14, CXCR4, CYCS, DHRS3, DKK1, DLC1, DLX2, DMTF1, DSTN, DUSP1, DUSP5, DUSP6, EGFR, EGLN3, EGR1, EGR2, EIF4A3, EIF5, ELN, EMP1, EPHA3, EPHA4, ESRP1, ETNK1, EZR,
FABP7, FAM50A, FBLN5, FN1, FOS, FOSB, FOXF1, FXYD6, GADD45B, GALNT7, GBP1, GEM, GPX3, GRAMD2B, GREM1, GSTT1, HACD1, HBEGF, HES1, HMBOX1, HMGB3, HOMER3, HPS5, HSD17B2, HTR2B,
IDH3B, IER2, IER3, IFI44L, IGF1, IKBKE, IMPA1, INPP4B, ISG15, ISL1, ITPA, JAM3, JUN, KDM5D, KLF4, KLF6, KRT19, KYNU, LAPTM4B, LGALS1, LGALS3BP, LIF, LIMA1, LRRN3, LYST,
MAB21L2, MAFF, MAMLD1, MAP7, MATN2, MCL1, MGP, MGST3, MOXD1, MREG, MRPS30, MSX1, MTUS1, NCAM1, NDP, NNMT, NOP56, NPY, NR4A1, NR4A2, NR4A3, NUPR1, NXF3, PANK2, PCGF1,
PCSK6, PDGFA, PEA15, PHACTR2, PHLDA1, PIK3C3, PITX1, PLA2G4C, PLCB3, PMP2, PMP22, PNO1, PODXL, POSTN, POU4F1, PRNP, PRSS21, PSMB4, PSRC1, PTN, PTS, PTTG1, PYGL, RAPGEF5, RBP1,
REEP5, RELB, RGCC, RGS16, RHOB, RNFT1, RPIA, RPL39L, RPS26, RPS4Y1, RPS5, RRP15, RUFY3, RUNX1T1, SCG5, SDC4, SERPINE1, SERPINE2, SERPINF1, SFTPB, SLC1A3, SLC5A6, SMAD7, SMPDL3A, SNX5,
SNX7, SOD2, SOX17, SOX9, SPARCL1, SPRR2B, SQSTM1, SRSF7, ST3GAL5, TAGLN, TCIM, TGFA, TGFB2, TH, THBS1, TIMP1, TIMP3, TIPARP, TLK2, TM2D1, TMEM135, TMEM9B, TMSB15A, TNFAIP3, TOMM34,
TOR1A, TOX3, TPD52, TRAF3IP2, TUBB2A, U2AF1, UPP1, UQCRB, UTP14A, VAMP5, VAT1, VCL, VDAC2, YBX3, YTHDF1, ZBTB35, ZFAND5, ZIC1, ZMIZ1, ZNF532, ZW10

Down-regulated or lower (248):
FBP1, HOXA5, ADAM9, TES, CYBB, GSTM3, FCGR2B, AGRN, PCCB, TM7SF2, CSRP1, FCGR2A, HK2, STON1, KIF5B, DYNC2H1, MKNK2, PLN, CTTN, MZB1, GAS1, ACTG2, KLF5, HGF, HSPA2,
AGR2, ERLIN2, CYP1B1, MMP14, DPYSL2, NPY1R, AQP3, ZBTB38, PF4, DPEP1, UFM1, PPP1R1A, METRN, MEST, FCGR3B, POLE2, NID2, SEMA3F, GCA, GTF3A, FGFR3, PIH1D1, PLAT, TPSAB1, SMS,
PLA2G4A, TMT1A, CPA3, LEPROT, PIK3CA, COL5A2, FBXO11, PLAAT3, CA12, ZNF467, LAMB1, CPM, MICAL2, IGFBP2, ALOX5, CASP8, FMO1, STUB1, UNC119B, MYH10, NOTCH1, SLC7A1, RTN1, GBE1, EIF2S3,
MICALL1, PDK2, PCK1, TST, PPIB, SEC14L1, CD79A, SLC2A4RG, MSRB1, MAGED1, SERPINA6, NRGN, YAP1, PCK2, FUT8, FOLR2, ADIPOQ, VDAC3, BCAM, KDELR3, DENND1B, DCUN1D4, SRGN, CHN1, GNA15,
TFPI2, RAP2A, SUCLG2, ZFPM2, ABL1, POU2AF1, ARG2, ARHGEF9, PLD3, RFC5, TPPP3, DAXX, GSTP1, PEG10, NID1, HTRA1, CASK, JCHAIN, THAP11, TFF1, PTPRC, KLK5, BNC2, PSAT1, EXOSC4,
PEMT, RXRA, REPIN1, GMFG, LYZ, COL4A5, ASNS, PRDX3, GPI, NFE2, ECI2, CLINT1, ANO10, UBR7, CXCL1, ETS1, SLC38A1, SERPINH1, FCGR2C, MECOM, BBX, LCN2, TXNIP, CCDC92, BNIP3L,
RHBDF1, NT5DC2, MAOA, FCGBP, PIEZO1, HPRT1, GCLM, BASP1, MNDA, NFE2L1, CBX6, JADE2, CDH1, EIF1AX, ZNF580, ORC1, COL18A1, SCARB1, USP7, PPARG, RAI14, PLCL2, NCF4, COQ8A, KL,
RTN3, SLC27A3, P4HTM, SPON2, TBC1D9, PCSK1N, CD9, PFKM, PSMD10, HLA-DQB1, ARHGAP6, MBOAT7, HEPH, LRRFIP1, AFF1, NCKAP1, RBP4, CD74, GALNT12, HSPA8, MMP12, LCP1, TNNT1, ASS1, LAMC1,
TSPAN8, CLGN, TIMM22, MSRA, GK, KLHL3, LAPTM5, STK24, SLC16A7, HSPH1, RGS4, CYFIP2, GALNT3, NPTX2, MMD, PDLIM1, LTF, UCP2, SDC1, SMC1A, PALM, CSGALNACT1, FKBP11, SLC7A8, ATP2B1,
EMX2, TECR, DHRS2, RPA2, TRIM29, EPPK1, GNAI1, CTBP1, MUC5B, STS, GSPT2, MMP1, CYP4F3, PTP4A1, SEL1L3, TMEM158, ZNF586, PRKAR2B, LITAF, PPL, PIM2, PDE10A, CORO1A

Gene list: Exisulind
